Organism: Homo sapiens
Source: Harmonizome dataset Tahoe Therapeutics Tahoe 100M Perturbation Atlas
Set type: drug perturbation
Association: gene-drug perturbation associations by differential expression of gene following drug perturbation
Measurement: gene expression by RNA-seq

Increased expression (100):
- NDRG1 (N-myc downstream regulated 1)
- TGM2 (transglutaminase 2)
- MBNL1 (muscleblind like splicing regulator 1)
- INTS6 (integrator complex subunit 6)
- FOXO1 (forkhead box O1)
- ITGA2 (integrin subunit alpha 2)
- CEMIP (cell migration inducing hyaluronidase 1)
- VCL (vinculin)
- GAPDH (glyceraldehyde-3-phosphate dehydrogenase)
- ITGA6 (integrin subunit alpha 6)
- EGR1 (early growth response 1)
- MUC5AC (mucin 5AC, oligomeric mucus/gel-forming)
- STC1 (stanniocalcin 1)
- NECTIN1 (nectin cell adhesion molecule 1)
- PHLDA1 (pleckstrin homology like domain family A member 1)
- CYB5R3 (cytochrome b5 reductase 3)
- POTEF (POTE ankyrin domain family member F)
- PLAT (plasminogen activator, tissue type)
- PCDH1 (protocadherin 1)
- PHLDB2 (pleckstrin homology like domain family B member 2)
- NFAT5 (nuclear factor of activated T cells 5)
- KRT6A (keratin 6A)
- LUZP1 (leucine zipper protein 1)
- AKAP9 (A-kinase anchoring protein 9)
- CLU (clusterin)
- CAPRIN2 (caprin family member 2)
- SLC2A1 (solute carrier family 2 member 1)
- CDKN2A (cyclin dependent kinase inhibitor 2A)
- EPHA2 (EPH receptor A2)
- NRG1 (neuregulin 1)
- C1D (C1D nuclear receptor corepressor)
- TINAGL1 (tubulointerstitial nephritis antigen like 1)
- PDLIM1 (PDZ and LIM domain 1)
- CD44 (CD44 molecule (IN blood group))
- RPS13 (ribosomal protein S13)
- BNIP3L (BCL2 interacting protein 3 like)
- ANKRD33B (ankyrin repeat domain 33B)
- SEPTIN9 (septin 9)
- PCCA (propionyl-CoA carboxylase subunit alpha)
- BCL2L1 (BCL2 like 1)
- EIF2S3 (eukaryotic translation initiation factor 2 subunit gamma)
- LIMA1 (LIM domain and actin binding 1)
- NCEH1 (neutral cholesterol ester hydrolase 1)
- PLK2 (polo like kinase 2)
- FLNA (filamin A)
- JAG1 (jagged canonical Notch ligand 1)
- APLP2 (amyloid beta precursor like protein 2)
- RPS23 (ribosomal protein S23)
- MT1E (metallothionein 1E)
- ARRDC3 (arrestin domain containing 3)
- EIF2S2 (eukaryotic translation initiation factor 2 subunit beta)
- ITGA3 (integrin subunit alpha 3)
- FRMD6 (FERM domain containing 6)
- ITSN1 (intersectin 1)
- CD59 (CD59 molecule (CD59 blood group))
- MSN (moesin)
- TBC1D8 (TBC1 domain family member 8)
- RIN2 (Ras and Rab interactor 2)
- MINDY2 (MINDY lysine 48 deubiquitinase 2)
- DOCK5 (dedicator of cytokinesis 5)
- MT2A (metallothionein 2A)
- ANKH (ANKH inorganic pyrophosphate transport regulator)
- SH3BGRL3 (SH3 domain binding glutamate rich protein like 3)
- SOX7 (SRY-box transcription factor 7)
- FTL (ferritin light chain)
- TSC22D1 (TSC22 domain family member 1)
- RPS27 (ribosomal protein S27)
- SLCO4A1 (solute carrier organic anion transporter family member 4A1)
- MICAL2 (microtubule associated monooxygenase, calponin and LIM domain containing 2)
- SLTM (SAFB like transcription modulator)
- USO1 (USO1 vesicle transport factor)
- BCL10 (BCL10 immune signaling adaptor)
- CTSD (cathepsin D)
- GPR176 (G protein-coupled receptor 176)
- KTN1 (kinectin 1)
- PPDPF (pancreatic progenitor cell differentiation and proliferation factor)
- ENO2 (enolase 2)
- SPINK5 (serine peptidase inhibitor Kazal type 5)
- PNISR (PNN interacting serine and arginine rich protein)
- DAB2 (DAB adaptor protein 2)
- S100A2 (S100 calcium binding protein A2)
- SCFD1 (sec1 family domain containing 1)
- COG6 (component of oligomeric golgi complex 6)
- NLRP1 (NLR family pyrin domain containing 1)
- IFITM3 (interferon induced transmembrane protein 3)
- DDAH1 (dimethylarginine dimethylaminohydrolase 1)
- ALDH3A1 (aldehyde dehydrogenase 3 family member A1)
- FNIP1 (folliculin interacting protein 1)
- PDXDC1 (pyridoxal dependent decarboxylase domain containing 1)
- LOXL2 (lysyl oxidase like 2)
- SRRM2 (serine/arginine repetitive matrix 2)
- POLR2A (RNA polymerase II subunit A)
- MYO9A (myosin IXA)
- PPFIBP1 (PPFIB scaffold protein 1)
- SKAP2 (src kinase associated phosphoprotein 2)
- PKP2 (plakophilin 2)
- TMBIM1 (transmembrane BAX inhibitor motif containing 1)
- PTEN (phosphatase and tensin homolog)
- ANKRD12 (ankyrin repeat domain 12)
- SHC1 (SHC adaptor protein 1)

Decreased expression (100):
- CD55 (CD55 molecule (Cromer blood group))
- TIMP3 (TIMP metallopeptidase inhibitor 3)
- AHNAK (AHNAK nucleoprotein)
- PDE4D (phosphodiesterase 4D)
- LMO7 (LIM domain 7)
- IL1RAPL1 (interleukin 1 receptor accessory protein like 1)
- RAI14 (retinoic acid induced 14)
- DPYD (dihydropyrimidine dehydrogenase)
- PTMA (prothymosin alpha)
- HSPA5 (heat shock protein family A (Hsp70) member 5)
- TMSB4X (thymosin beta 4 X-linked)
- TPT1 (tumor protein, translationally-controlled 1)
- ABI3BP (ABI family member 3 binding protein)
- MTSS1 (MTSS I-BAR domain containing 1)
- ZMYND8 (zinc finger MYND-type containing 8)
- MACF1 (microtubule actin crosslinking factor 1)
- SULF1 (sulfatase 1)
- ANXA1 (annexin A1)
- DDX60L (DExD/H-box 60 like)
- PSD3 (pleckstrin and Sec7 domain containing 3)
- ZC3HAV1 (zinc finger CCCH-type containing, antiviral 1)
- RABGAP1L (RAB GTPase activating protein 1 like)
- PALM2AKAP2 (PALM2 and AKAP2 fusion)
- RBM39 (RNA binding motif protein 39)
- ZNFX1 (zinc finger NFX1-type containing 1)
- RIGI (RNA sensor RIG-I)
- TXNRD1 (thioredoxin reductase 1)
- SCD (stearoyl-CoA desaturase)
- ST3GAL6 (ST3 beta-galactoside alpha-2,3-sialyltransferase 6)
- PARP14 (poly(ADP-ribose) polymerase family member 14)
- GNAS (GNAS complex locus)
- ANO1 (anoctamin 1)
- HSP90AA1 (heat shock protein 90 alpha family class A member 1)
- RPS6 (ribosomal protein S6)
- LAMC2 (laminin subunit gamma 2)
- WARS1 (tryptophanyl-tRNA synthetase 1)
- PRRC2C (proline rich coiled-coil 2C)
- ASPH (aspartate beta-hydroxylase)
- ASAP1 (ArfGAP with SH3 domain, ankyrin repeat and PH domain 1)
- HNRNPA2B1 (heterogeneous nuclear ribonucleoprotein A2/B1)
- IFIH1 (interferon induced with helicase C domain 1)
- IFIT3 (interferon induced protein with tetratricopeptide repeats 3)
- H1-0 (H1.0 linker histone)
- CAVIN1 (caveolae associated protein 1)
- KLF5 (KLF transcription factor 5)
- LMNA (lamin A/C)
- EXT1 (exostosin glycosyltransferase 1)
- CDH11 (cadherin 11)
- KCNK1 (potassium two pore domain channel subfamily K member 1)
- SULF2 (sulfatase 2)
- CALB1 (calbindin 1)
- ZEB1 (zinc finger E-box binding homeobox 1)
- PTK2 (protein tyrosine kinase 2)
- HERC4 (HECT and RLD domain containing E3 ubiquitin protein ligase 4)
- FOXP1 (forkhead box P1)
- NAV2 (neuron navigator 2)
- HSPG2 (heparan sulfate proteoglycan 2)
- HNRNPU (heterogeneous nuclear ribonucleoprotein U)
- ERO1A (endoplasmic reticulum oxidoreductase 1 alpha)
- GRB10 (growth factor receptor bound protein 10)
- IFIT2 (interferon induced protein with tetratricopeptide repeats 2)
- EMP1 (epithelial membrane protein 1)
- TAF1D (TATA-box binding protein associated factor, RNA polymerase I subunit D)
- ARFGEF2 (ARF guanine nucleotide exchange factor 2)
- SP100 (SP100 nuclear body protein)
- JMJD1C (jumonji domain containing 1C)
- BZW1 (basic leucine zipper and W2 domains 1)
- B4GALT5 (beta-1,4-galactosyltransferase 5)
- CANX (calnexin)
- ATP1B1 (ATPase Na+/K+ transporting subunit beta 1)
- EIF4G3 (eukaryotic translation initiation factor 4 gamma 3)
- TMSB10 (thymosin beta 10)
- IFI44L (interferon induced protein 44 like)
- NUCKS1 (nuclear casein kinase and cyclin dependent kinase substrate 1)
- GNAQ (G protein subunit alpha q)
- RASAL2 (RAS protein activator like 2)
- KCNMA1 (potassium calcium-activated channel subfamily M alpha 1)
- SQSTM1 (sequestosome 1)
- ARID4B (AT-rich interaction domain 4B)
- SAMD9 (sterile alpha motif domain containing 9)
- HSPH1 (heat shock protein family H (Hsp110) member 1)
- IGF2BP3 (insulin like growth factor 2 mRNA binding protein 3)
- TAX1BP1 (Tax1 binding protein 1)
- KMT2C (lysine methyltransferase 2C)
- EZR (ezrin)
- SMYD3 (SET and MYND domain containing 3)
- AOPEP (aminopeptidase O (putative))
- PARP4 (poly(ADP-ribose) polymerase family member 4)
- ECPAS (Ecm29 proteasome adaptor and scaffold)
- TOP1 (DNA topoisomerase I)
- SLC35F3 (solute carrier family 35 member F3)
- RPLP1 (ribosomal protein lateral stalk subunit P1)
- GNB1 (G protein subunit beta 1)
- YWHAZ (tyrosine 3-monooxygenase/tryptophan 5-monooxygenase activation protein zeta)
- FAF1 (Fas associated factor 1)
- MECOM (MDS1 and EVI1 complex locus)
- RSL1D1 (ribosomal L1 domain containing 1)
- TNS3 (tensin 3)
- DDX17 (DEAD-box helicase 17)
- RRBP1 (ribosome binding protein 1)

Gene list: Flutamide_Hs 766T
Flutamide perturbation in Hs 766T cell line (Tahoe Therapeutics)
